Lumateperone (tosylate)_hTERT-HPNE
Homo sapiens, Harmonizome dataset Tahoe Therapeutics Tahoe 100M Perturbation Atlas

Lumateperone (tosylate) perturbation in hTERT-HPNE cell line (Tahoe Therapeutics)

Set type: drug perturbation
Association: gene-drug perturbation associations by differential expression of gene following drug perturbation
Measurement: gene expression by RNA-seq

Increased expression (100):
- COL6A3 (collagen type VI alpha 3 chain)
- ASPH (aspartate beta-hydroxylase)
- MYH9 (myosin heavy chain 9)
- MMP1 (matrix metallopeptidase 1)
- DCBLD2 (discoidin, CUB and LCCL domain containing 2)
- ITGB1 (integrin subunit beta 1)
- VCL (vinculin)
- PLOD2 (procollagen-lysine,2-oxoglutarate 5-dioxygenase 2)
- MAP4K4 (mitogen-activated protein kinase kinase kinase kinase 4)
- CAVIN1 (caveolae associated protein 1)
- SMAD3 (SMAD family member 3)
- STC1 (stanniocalcin 1)
- PPFIBP1 (PPFIB scaffold protein 1)
- HSP90B1 (heat shock protein 90 beta family member 1)
- ITGA2 (integrin subunit alpha 2)
- LAMC1 (laminin subunit gamma 1)
- MACF1 (microtubule actin crosslinking factor 1)
- TIMP1 (TIMP metallopeptidase inhibitor 1)
- JARID2 (jumonji and AT-rich interaction domain containing 2)
- TLN1 (talin 1)
- LOX (lysyl oxidase)
- PALM2AKAP2 (PALM2 and AKAP2 fusion)
- HSP90AA1 (heat shock protein 90 alpha family class A member 1)
- AHNAK (AHNAK nucleoprotein)
- HSP90AB1 (heat shock protein 90 alpha family class B member 1)
- DST (dystonin)
- HSPA8 (heat shock protein family A (Hsp70) member 8)
- ANO6 (anoctamin 6)
- SPTBN1 (spectrin beta, non-erythrocytic 1)
- HSPA5 (heat shock protein family A (Hsp70) member 5)
- AKAP12 (A-kinase anchoring protein 12)
- NPM1 (nucleophosmin 1)
- CD59 (CD59 molecule (CD59 blood group))
- MYOF (myoferlin)
- HNRNPA2B1 (heterogeneous nuclear ribonucleoprotein A2/B1)
- ANXA2 (annexin A2)
- EXT1 (exostosin glycosyltransferase 1)
- PDE3A (phosphodiesterase 3A)
- LDHA (lactate dehydrogenase A)
- BZW1 (basic leucine zipper and W2 domains 1)
- NFE2L1 (NFE2 like bZIP transcription factor 1)
- BNIP3L (BCL2 interacting protein 3 like)
- ETS1 (ETS proto-oncogene 1, transcription factor)
- DDX5 (DEAD-box helicase 5)
- TFPI (tissue factor pathway inhibitor)
- DYNC1H1 (dynein cytoplasmic 1 heavy chain 1)
- ERRFI1 (ERBB receptor feedback inhibitor 1)
- PTGS2 (prostaglandin-endoperoxide synthase 2)
- EIF3A (eukaryotic translation initiation factor 3 subunit A)
- JAK1 (Janus kinase 1)
- SPAG9 (sperm associated antigen 9)
- SERINC1 (serine incorporator 1)
- ZBTB38 (zinc finger and BTB domain containing 38)
- YWHAE (tyrosine 3-monooxygenase/tryptophan 5-monooxygenase activation protein epsilon)
- CTNNA1 (catenin alpha 1)
- DSPP (dentin sialophosphoprotein)
- SLC5A3 (solute carrier family 5 member 3)
- SPTAN1 (spectrin alpha, non-erythrocytic 1)
- APP (amyloid beta precursor protein)
- PGK1 (phosphoglycerate kinase 1)
- HNRNPH1 (heterogeneous nuclear ribonucleoprotein H1)
- RAI14 (retinoic acid induced 14)
- COL4A1 (collagen type IV alpha 1 chain)
- FAT1 (FAT atypical cadherin 1)
- HUWE1 (HECT, UBA and WWE domain containing E3 ubiquitin protein ligase 1)
- NT5E (5'-nucleotidase ecto)
- CANX (calnexin)
- FMNL2 (formin like 2)
- FNDC3B (fibronectin type III domain containing 3B)
- SAMD4A (sterile alpha motif domain containing 4A)
- ABL2 (ABL proto-oncogene 2, non-receptor tyrosine kinase)
- ENO1 (enolase 1)
- LPP (LIM domain containing preferred translocation partner in lipoma)
- HDAC9 (histone deacetylase 9)
- RPS12 (ribosomal protein S12)
- HDLBP (high density lipoprotein binding protein)
- TRIO (trio Rho guanine nucleotide exchange factor)
- YWHAZ (tyrosine 3-monooxygenase/tryptophan 5-monooxygenase activation protein zeta)
- CAPN2 (calpain 2)
- PJA2 (praja ring finger ubiquitin ligase 2)
- KCNMA1 (potassium calcium-activated channel subfamily M alpha 1)
- RAB31 (RAB31, member RAS oncogene family)
- FBN1 (fibrillin 1)
- SET (SET nuclear proto-oncogene)
- KDM3A (lysine demethylase 3A)
- SPOCK1 (SPARC (osteonectin), cwcv and kazal like domains proteoglycan 1)
- CD44 (CD44 molecule (IN blood group))
- TGFBI (transforming growth factor beta induced)
- LHFPL2 (LHFPL tetraspan subfamily member 2)
- TPR (translocated promoter region, nuclear basket protein)
- USP9X (ubiquitin specific peptidase 9 X-linked)
- GOLGB1 (golgin B1)
- DUSP6 (dual specificity phosphatase 6)
- NUMB (NUMB endocytic adaptor protein)
- CTSB (cathepsin B)
- UBR5 (ubiquitin protein ligase E3 component n-recognin 5)
- FRMD6 (FERM domain containing 6)
- ZSWIM6 (zinc finger SWIM-type containing 6)
- INTS6 (integrator complex subunit 6)
- CTNNB1 (catenin beta 1)

Decreased expression (100):
GAPDH, VIM, P4HB, SPARC, COL1A1, HLA-B, MMAB, ADAMTS6, OXR1, SGIP1, TMSB10, COL6A2, PABPC1, PHLDA1, SERPINE1, PRKG1, COL1A2, MMP12, GOLGA4, TIMP2, FTL, TMEM165, LIMS1, PAPPA, PITPNC1,
ADAMTS12, GREM1, B2M, COL6A1, MT2A, CDH13, TFPI2, RPS6, HERC4, NPTX1, ATP13A3, PRRX1, ATP1B3, PDIA3, RPS19, PFN1, CCND1, MAP1B, RPLP1, PDE8A, ROBO2, RPL32, EMP1, CREB3L1, HLA-A,
RHOA, RPS23, P4HA1, TMEM158, ACTG1, BSG, WASF2, S100A9, ASAP1, HMGA1, CYB5R3, EIF1, ZCCHC7, DNER, HSPB6, PPIB, ZFP36L1, INSIG1, CD99, RPL34, REV3L, PLEKHA5, NKTR, SLC8A1, RPS13,
SETD5, FRMPD4, VCAN, CLMP, HMGA2, ARHGAP10, RPL8, MEIS1, DIRAS3, CALD1, ENO2, TPM2, RPLP2, MARCKS, MAP1LC3B, RICTOR, SNX9, MAP3K2, CALU, UBC, ASCC3, DLC1, MAP4K5, ABCA1, FUS
